Gene set: Futibatinib_NCI-H1573
Species: Homo sapiens
Database: Harmonizome dataset Tahoe Therapeutics Tahoe 100M Perturbation Atlas
Description: Futibatinib perturbation in NCI-H1573 cell line (Tahoe Therapeutics)
Set type: drug perturbation
Association: gene-drug perturbation associations by differential expression of gene following drug perturbation
Measurement: gene expression by RNA-seq

Increased expression (100):
- EGFR (epidermal growth factor receptor)
- TPT1 (tumor protein, translationally-controlled 1)
- TMSB10 (thymosin beta 10)
- PTMA (prothymosin alpha)
- PITPNC1 (phosphatidylinositol transfer protein cytoplasmic 1)
- INTS6 (integrator complex subunit 6)
- GPRC5A (G protein-coupled receptor class C group 5 member A)
- RPLP1 (ribosomal protein lateral stalk subunit P1)
- AGAP1 (ArfGAP with GTPase domain, ankyrin repeat and PH domain 1)
- HSP90AA1 (heat shock protein 90 alpha family class A member 1)
- RPS24 (ribosomal protein S24)
- ATP1B1 (ATPase Na+/K+ transporting subunit beta 1)
- SEC61G (SEC61 translocon subunit gamma)
- KCNMA1 (potassium calcium-activated channel subfamily M alpha 1)
- RPL34 (ribosomal protein L34)
- S100A10 (S100 calcium binding protein A10)
- RPL35A (ribosomal protein L35a)
- HLA-B (major histocompatibility complex, class I, B)
- TRIM56 (tripartite motif containing 56)
- SHANK2 (SH3 and multiple ankyrin repeat domains 2)
- SP100 (SP100 nuclear body protein)
- RPS25 (ribosomal protein S25)
- EFNA5 (ephrin A5)
- IER3 (immediate early response 3)
- ASPH (aspartate beta-hydroxylase)
- MKNK2 (MAPK interacting serine/threonine kinase 2)
- STC1 (stanniocalcin 1)
- ANKRD12 (ankyrin repeat domain 12)
- RNF213 (ring finger protein 213)
- THSD4 (thrombospondin type 1 domain containing 4)
- ZMYND8 (zinc finger MYND-type containing 8)
- EIF2AK2 (eukaryotic translation initiation factor 2 alpha kinase 2)
- IFI6 (interferon alpha inducible protein 6)
- B2M (beta-2-microglobulin)
- HSP90B1 (heat shock protein 90 beta family member 1)
- PABPC1 (poly(A) binding protein cytoplasmic 1)
- SLC25A37 (solute carrier family 25 member 37)
- SDC4 (syndecan 4)
- CAPZA2 (capping actin protein of muscle Z-line subunit alpha 2)
- FUS (FUS DNA/RNA binding protein)
- RPS8 (ribosomal protein S8)
- RPL37 (ribosomal protein L37)
- MYO1E (myosin IE)
- CEMIP (cell migration inducing hyaluronidase 1)
- ARIH1 (ariadne RBR E3 ubiquitin protein ligase 1)
- LPP (LIM domain containing preferred translocation partner in lipoma)
- EIF1 (eukaryotic translation initiation factor 1)
- CMIP (c-Maf inducing protein)
- SLC38A1 (solute carrier family 38 member 1)
- RPS29 (ribosomal protein S29)
- ACTG1 (actin gamma 1)
- ABCC3 (ATP binding cassette subfamily C member 3)
- CDR2 (cerebellar degeneration related protein 2)
- CUX1 (cut like homeobox 1)
- CTBP2 (C-terminal binding protein 2)
- LAMB3 (laminin subunit beta 3)
- RPL31 (ribosomal protein L31)
- SLC9A1 (solute carrier family 9 member A1)
- ZSWIM6 (zinc finger SWIM-type containing 6)
- NUFIP2 (nuclear FMR1 interacting protein 2)
- NPAS2 (neuronal PAS domain protein 2)
- SLCO4A1 (solute carrier organic anion transporter family member 4A1)
- WSB1 (WD repeat and SOCS box containing 1)
- CATSPERB (catsper channel auxiliary subunit beta)
- RPS3 (ribosomal protein S3)
- HERC4 (HECT and RLD domain containing E3 ubiquitin protein ligase 4)
- RPL23 (ribosomal protein L23)
- IFI44L (interferon induced protein 44 like)
- EEF1D (eukaryotic translation elongation factor 1 delta)
- TMEM184B (transmembrane protein 184B)
- RPL36A (ribosomal protein L36a)
- CCSER1 (coiled-coil serine rich protein 1)
- RPL8 (ribosomal protein L8)
- SVIL (supervillin)
- BACE2 (beta-secretase 2)
- NTSR1 (neurotensin receptor 1)
- SERPINE2 (serpin family E member 2)
- SMAD3 (SMAD family member 3)
- KDM3B (lysine demethylase 3B)
- RPS27 (ribosomal protein S27)
- RPS23 (ribosomal protein S23)
- LRRC23 (leucine rich repeat containing 23)
- LOC102724023 (glutamine amidotransferase class 1 domain containing 3B)
- PHLDB2 (pleckstrin homology like domain family B member 2)
- MTHFD1L (methylenetetrahydrofolate dehydrogenase (NADP+ dependent) 1 like)
- PARP14 (poly(ADP-ribose) polymerase family member 14)
- COXFA4L3 (cytochrome c oxidase associated subunit FA4L3)
- SQSTM1 (sequestosome 1)
- ACSL3 (acyl-CoA synthetase long chain family member 3)
- MYO1D (myosin ID)
- PTPRM (protein tyrosine phosphatase receptor type M)
- RPL37A (ribosomal protein L37a)
- DISC1 (DISC1 scaffold protein)
- CPAMD8 (C3 and PZP like alpha-2-macroglobulin domain containing 8)
- S100A9 (S100 calcium binding protein A9)
- TBC1D8 (TBC1 domain family member 8)
- RPS17 (ribosomal protein S17)
- GULP1 (GULP PTB domain containing engulfment adaptor 1)
- SEMA4B (semaphorin 4B)
- RAD51B (RAD51 paralog B)

Decreased expression (100):
TXNRD1 GAPDH ERO1A CES1 LDHA GCLC PHLDA1 CYP24A1 RICTOR LAMA4 PKM GRAMD1B GSK3B TMEM165 TES SPAG9 NGLY1 LOC112694756 ARRDC3 LRP1B TOP1 PGK1 ELL2 NAMPT BRWD1
KDM2A FHIP1A SEMA3C ZC3H11A UBA6 RBPJ CCNL1 ENO1 CNOT1 FAM13A JMJD1C MKI67 OSMR TSC22D2 USP9X SOD2 EIF4G2 ARID2 ITGB1 PPFIA1 HNRNPU BRWD3 DYNC1H1 CDCP1 ZBTB20
FTL IGFBP3 PDE4D NCKAP1 LANCL2 HUWE1 EP300 RNF145 NBEAL1 BIRC6 ADAM17 YWHAZ MGST1 KMT2A ARL5B ANO6 CPEB2 ZNF292 PDIA3 TPD52 MARF1 SMG1 MYO1B LRBA VMP1
ATP13A3 RNF19A YEATS2 POTEF FRYL RTN4 AP3S1 OGA ARHGAP32 KCMF1 ASH1L ANXA2 WDFY3 TFG RUNX1 HELZ ARHGEF12 PUM2 SUCO PJA2 KDM6A ADAM9 EGR1 ATP2B1 CAV1
